MGS850 Murine age2wk quad nebulin KO v WT E-MEXP-733
Mus musculus, Enrichr library SysMyo Muscle Gene Sets

Study: E-MEXP-733
Set type: genes differentially expressed in disease samples or models against controls
Resource: http://sys-myo.rhcloud.com/

Down-regulated or lower (166):
0610009L18Rik, 2310040G07Rik, Abcc9, Abcd2, Aco2, Actg2, Adcy4, Afg1l, Agt, Aimp2, Ak3, Alas1, Aldh1a7, Alg3, Amhr2, Ankrd9, Aqp4, Asb11, Asb13, Asb15, Asb2, BC028528, Bola3, Cacng6, Calm1,
Capza2, Casq1, Ccdc28b, Ccdc85a, Cd28, Cdh5, Chac2, Clcn1, Cldnd1, Cnn1, Coq10b, Coq5, Coq9, Cox10, Cox11, Cox8b, Cpe, Cpsf4l, Creg1, Dbt, Ddo, Dglucy, Dmxl1, Dock4, Dusp23,
Ednrb, Endog, Epas1, Epdr1, Esam, Fgl2, Fli1, Fmc1, Frzb, Gm42917, Gm6419, Gpd2, Gpr146, Gpr4, Gpt2, Grem2, Hhatl, Hibch, Hk2, Hnmt, Ibtk, Icam2, Idh3a, Igfbp5, Jcad,
Jph2, Kbtbd13, Kcna7, Kif16b, Klhl4, Krt222, Lactb2, Larp1b, Dld, Lrtm1, Magix, Mapda, Metrn, Mfn2, Mif4gd, Mkks, Mlec, Mmut, Mrpl19, Mrpl34, Mrpl35, Mrpl45, Mrps27, Mtfp1, Mybpc2,
Mybph, Myct1, Myh4, Ndufa10, Ndufa8, Ndufa9, Ndufaf5, Ndufs1, Neb, Noct, Nr4a1, Ntf5, Oip5os1, Osgepl1, Parp3, Pcca, Pdha1, Pdss2, Perm1, Pgam2, Pgm2, Phka1, Pitpnc1, Plcd4, Ppat,
Ppif, Ppm1j, Pptc7, Prr13, Qrsl1, Qser1, Rasgrp3, Rasip1, Rflnb, Rin3, Rom1, Rragd, Rsph1, Scn1b, Scn4a, Serinc2, Setmar, Slc16a3, Slc25a12, Slc25a25, Slc41a3, Smco1, Smco4, Snx32, Sox18,
Sox6, Sqor, St8sia5, Stac3, Sypl2, Tbc1d10c, Tcim, Tmem100, Tmod1, Tuba8, Ube2d1, Ube2v2, Ung, Uqcrc1, Wnt5a, Zfp979
